LJP005 SKBR3 24H-SU-11274-10
Homo sapiens, Enrichr library LINCS L1000 Chem Pert

Set type: genes differentially expressed after treatment with a drug or compound
Resource: https://clue.io/

Up-regulated or higher (47):
ESRRG, CTSB, RBM47, NFASC, MTSS1, TPP1, CHGB, CEMIP, IRS2, LDLR, SQLE, ST13, IKZF1, MICALL1, TMPRSS3, SLC31A2, DYNLT3, PIP5K1B, MAB21L2, PCDH9, PPOX, MSMO1, CTSL, CDKN1A, GLRX,
PEG10, REG1A, ABCA5, HMGCS1, IFI27, MVP, LRRN3, BACE2, TPD52, MTUS1, CD9, SMPDL3A, TPM1, SLC12A2, BHLHE40, REG3A, DSTN, SLC7A7, TRAF5, LPIN1, PDLIM5, ACSL3

Down-regulated or lower (36):
IGLJ3 MEF2C IGHM IGKV4-1 IGLL3P CD44 RRM2 ITM2A EGR1 JPT1 TYMS RPL37A FGFR3 NPDC1 LPCAT1 TMSB15A PIK3R1 CYBA TFPI2 IGL EMP2 ID1 WNT5A AQP1 KCNJ15
IGHD CFI TACSTD2 CCND3 SERPINA1 HMGB2 NKX2-1 AOC1 CXCR4 RPL38 RPL27A
